Gene list: BRD-A25088322_-666_MCF7_6.0_h_10.0_um
Species: Homo sapiens
Database: Harmonizome dataset LINCS L1000 CMAP Signatures of Differentially Expressed Genes for Small Molecules
Set type: small molecule perturbation
Association: gene-small molecule associations by differential expression of gene following small molecule perturbation
Measurement: gene expression by L1000 assay

Increased expression (73):
FOSL1, KDM5A, DKK1, CHAC1, ABCB6, CDKN1A, POPDC3, COMP, PCK2, SPTLC2, DDAH1, PLPP3, TRIB1, MYBPC1, 1060P11.3, TGIF1, SLC39A4, CNN3, LOX, HSPA1A, PDE4DIP, MMP7, ZFP36, TXN, APOBEC3B,
SFN, HTATIP2, ATF4, EREG, MT1F, NFIL3, RND3, P4HA2, ABHD4, TNFRSF12A, RNF167, WARS1, HMOX1, SERPINH1, JMJD6, ASNS, PPP1R15A, DDIT4, DDIT3, MYC, MAFF, ME1, FABP7, AK4, PLIN2,
STC2, MAP1B, SPRY2, VEGFA, IFRD1, PIR, NQO2, MCL1, ADM, CBR3, SLC7A11, SLC2A3, EGR1, UCHL1, JUN, IL1R2, PSAT1, MT1G, TNFRSF11B, MT1M, ATF3, GCLM, ADORA2B

Decreased expression (39):
ADH1B, ARHGDIB, BASP1, BCHE, CAMK2N1, CCNE2, CD93, CPNE3, CTDSPL, DDX17, DTX4, FHL1, GATA2, GPD1L, GUCY1A1, HMGCS2, ITPR1, KCTD12, LRIG1, MAP7, MARCKS, MCM3, MLEC, NFKBIA, NR2F1,
PDCD4, PEG10, PRKCD, PRSS21, PTGIS, RGS5, SDC1, SEMA6A, SORL1, TARP, TBC1D9, TNFSF10, TNS1, VNN1
